Set: Bithionol-333 mg/kg in Corn Oil-Rat-Kidney-5d
Species: Rattus norvegicus
Database: Enrichr library DrugMatrix
Set type: genes differentially expressed in rat or human cells and tissues after a compound
Resource: https://ntp.niehs.nih.gov/drugmatrix/

Up-regulated or higher (329):
Ppp1ca, Ran, Ndufa5, S100a16, Mccc1, Ttc1, Snrnp27, Timm21, Cox14, Mrpl17, Anxa1, Gpx8, Gadd45gip1, Bsg, Cox19, Mrpl16, Son, Polr2g, Fahd2a, Ephx1, Rangrf, Mrpl21, Mrpl41, Kdelr2, Psma4,
Rps11, Tpm2, Hddc3, Katnbl1, Mrpl53, Rps17, Prdx2, LOC494529, Gsta3, Rraga, Mat2b, Usp3, Qser1, Rpl21, Yipf5, Rps19, Rab11a, Ppp1r1a, Acadl, Rexo2, Fbxo9, Echdc2, Smim7, Calb1, Gchfr,
Ube2e2, Sostdc1, Dcxr, Nedd8, Psmb10, Fxyd2, Cib1, Ezr, Mrpl42, Decr1, Tmlhe, Defb1, Med21, Slc29a3, Tprg1l, Eif3h, Clns1a, Ncbp1, Gsta2, Luc7l2, Park7, Eif2s1, Kmo, Mmp14, S100a4,
Sar1b, Rnls, Ubl3, C1galt1c1, Naxe, Rnaset2, Rpl10, Fn3k, Kcna2, Tmed7, Med6, Cops9, Psma6, Bola1, Hand1, Krt7, Psmd6, Lage3, Tceal9, Ctsh, Calm2, Rpl12, Ciao2a, Rps15, Coq3,
Cryzl1, Cox7a2l, Dnajc15, Pacc1, Immt, Dusp7, Gstp1, Grpel1, Pklr, Ipo7, Ugp2, Acat1, Mpc1, Rbis, Gnmt, Uxt, Wnk4, Mcee, Fcf1, Ankrd13c, Skic8, Rps6, Urod, Gnpnat1, Rbp1,
Selenoh, Fam180a, Arpc1a, Stmp1, Plpbp, Acaa1b, Ddc, Spp2, Bbs2, Vps29, Rps10, Mrpl30, Bud31, Cope, Sptlc1, Plaat3, Hprt1, Ptcd3, LOC690109, Fam98a, Ndufa10l1, Ndufb8, C1h11orf98, RGD1565157, Sertad1,
Mrpl50, Akr1b1, Hao2, Ndufaf3, Nme2, Pfdn5, Ostf1, Uqcc2, Nit2, Pdcd6ip, Ppie, Msl1, Eif3g, Wfdc2, Vps25, Mrps7, Tmem50a, Acta2, Pnrc2, Mrps33, Wtap, Gemin6, Hbs1l, Mterf4, Mrpl28,
Fmc1, Cstb, Hspa8, Ivd, Erlin1, Fmo5, Lmbrd1, Rps3a, Pccb, Psmb3, Crb3, Taf11, Nubp1, Babam2, Atp6v1h, Nudt7, Lias, Plrg1, Cbr4, Tmem223, Sub1, Cmbl, Ephx2, Eef1b2, Hspe1,
Gtf2h5, Rps20, Polr2i, G0s2, Psma5, Mgmt, Ndufb7, Rpl23, Paxx, Zfyve21, Psma2, Tmed2, Ppa1, Rarres2, Inmt, Prodh2, Ndufv2, Mtarc2, Nme1, Timm10, Ube2v2, Kgd4, Emcn, Tmem11, Cubn,
S100a13, Rbm39, Ndufb5, Igfbp3, Psmc2, Mrps25, Selenof, Psme1, Atp6v1f, Clybl, Tmem14c, Mrpl15, Nme3, Yipf1, Chrac1, C18h18orf32, Aif1, Rps5, Enpep, Psmd5, Polr2f, Pgcka1, Msrb1, Gbe1, Mrpl45,
Cox7b, Snw1, RGD1561181, Use1, Uqcrh, Btf3, Churc1, Ibsp, Psmb2, Timm8a1, Fars2, Mrpl32, Dph3, Snrpel1, Mrps24, Zfp541, Trim28, St3gal6, Esd, Auh, Arl2bp, Gpx3, Rpl35a, Ypel3, Mrps23,
Rhoc, Bckdhb, Ubxn6, Ltap1, Cltrn, Khdc4, Unc50, Bdh2, Yrdc, Tnfsf12, Pigu, Tmem116, Atp6v0b, Rnf128, Tmem256, Ndufb10, RGD1564906, Chmp5, Rpl32, Psmb7, Lsm3, Pop5, Tpd52l2, Calml4, Prp2,
Isyna1, Cyp2e1, Ccdc126, Npc2, Gk, Arl6ip5, Emc2, Mrpl9, Amfr, Phpt1, Rmi1, Atp5po, Nat8f3, C1h11orf58, Mrpl11, Glyatl2, Tbca, Mcrip2, Txn1, Cmc1, Ilk, Pfdn1, Atp5pb, Pdcd2, Ndufb11,
Pnpt1, Ciao2b, Thap4, Washc3

Down-regulated or lower (271):
Aadat, Abhd14b, Acadm, Acox1, Acsm2, Acss2, Acy1, Acyp1, Adora3, Agxt2, Ahcy, Ak3, Akr1a1, Akr7a3, Aldh6a1, Anp32e, Anpep, Anxa5, Apcs, Arf4, Arid2, Atp1b1, Atp5f1a, Atp5f1d, Atp5mc1,
Atp5mc3, Atp6ap2, Atp6v1a, Atrnl1, Bckdk, Bex3, Bri3, C13h1orf115, C17h6orf62-ps1, C1qbp, Canx, Casr, Ccdc47, Cd74, Cela1, Cfl1, Chd1l, Chpt1, Ciapin1, Clcn1, Cltc, Cndp1, Cnpy3, Coa5, Col4a1,
Comt, Copa, Cpeb4, Cryab, Csad, Csrp1, Ctbp1, Ctdsp1, Cth, Ctsd, Cxxc5, Cycs, Dab2ip, Dcn, Ddx6, Degs1, Dio1, Dmgdh, Dpp4, Dpys, Dstn, Dusp3, Eci3, Egf, Eif4g2,
Epcam, Eps8, Eps8l2, Ethe1, Etnk1, Fbln5, Fbp1, Fbxw11, Fbxw5, Fmo1, Fmo3, Furin, G6pc1, Gamt, Gatm, Gclc, Gclm, Ggh, Glmp, Glod5, Glul, Grhpr, Grn, Gstt3, H1f0,
Haao, Hacl1, Hadhb, Herpud1, Hipk1, Hk1, Hmga2, Hmgn1, Hnmt, Hnrnpa1, Hsbp1, Hspa2, Hspa5, Idh3g, Igfbp5, Igsf11, Itgb1, Itm2c, Kank1, Kiaa1191, Klf9, Klk1b3, Pnp, Lamp1, Lamp2,
Larp4b, Ldha, LOC100125365, LOC103690178, LOC120102456, LOC302085, Lrp2, Lrpap1, Ltbp4, Lypla2, Map3k12, Map4k3, Mbd3, Mgp, Mgst1, Mpp1, Mpst, Mrfap1, Myh9, Ndrg1, Nedd4, Nherf1, Ninj1, Nit1, Nlgn2,
Nudt4, Oplah, Osgin1, P4hb, Pabir1, Palm2akap2, Pcbp1, Pck1, Pcyt1a, Pdia3, Pdk2, Pecr, Pgam1, Pgap6, Pgk1, Pgrmc1, Phb2, Plekha1, Plekhb2, Plpp3, Pnpla2, Pnrc1, Popdc2, Ppp1cc, Ppp2ca,
Ppp2r1b, Prelid1, Prkar2a, Prph, Prss8, Psat1, Psma1, Psmd2, Psmd3, Pts, Pttg1ip, Pxmp4, Pyroxd2, Rab11b, Ranbp1, Rbm8a, Rbpms2, Rhcg, Rida, Rmnd5a, Rnasek, Rnf10, Rnf5, Rpl6, Rpsa,
RT1-Da, Scnm1, Sdcbp, Sdhb, Sdhd, Selenop, Sert1, Sf3b2, Sft2d2, Slc16a1, Slc22a12, Slc22a18, Slc22a2, Slc22a5, Slc25a10, Slc25a3, Slc27a2, Slc37a4, Slc38a2, Slc38a3, Slc3a1, Slc3a2, Slc48a1, Slc4a4, Slc6a18,
Slc7a7, Slco1a1, Snx3, Sparc, Spp1, Sptbn1, Src, Srsf5, Stard7, Stat3, Sumo3, Sypl1, Tacr1, Tagln2, Taldo1, Tatdn2, Tff3, Tgm2, Thada, Timm17b, Tln1, Tmbim6, Tmed10, Tmem252, Tns1,
Tollip, Tpcn1, Tpm4, Tpt1, Trim2, Tsc22d1, Tsen34, Tspan3, Tuba1b, Txnip, Ubqln1, Ugdh, Umod, Upb1, Uso1, Usp38, Wbp2, Wdfy1, Wsb2, Zeb1, Zfp36l1
